Genomic Proton Gamma Radiation GSE105266 1
Mus musculus, Enrichr library RNAseq Automatic GEO Signatures Mouse

Study: GSE105266
Set type: genes differentially expressed between conditions of a GEO RNA-seq study

Up-regulated or higher (250):
1700066M21Rik, 1810010H24Rik, 4930579G24Rik, 9430038I01Rik, Aagab, Acot11, Acy1, Agfg2, Agtrap, Ahnak2, Ak1, Akap7, Aldh1b1, Aldh3b1, Alg3, Alpk3, Ammecr1l, Amot, Ank, Aox1, Arhgef19, Armh3, Arsg, As3mt, Asnsd1,
Atp5mc2, AU040320, B4galnt3, Brdt, Capg, Casp8, Catip, Ccl21d, Cd300ld3, Cd82, Cdc45, Cdk5rap2, Cdon, Cela1, Celsr2, Chd4, Chlsn, Chrna4, Chst11, Cib1, Cln5, Cpsf2, Crispld1, Cul2, Cx3cl1,
Cyb5b, Cyp4f16, Cyp51, Dck, Dennd2a, Dennd3, Dhcr7, Dhrs9, Dis3l2, Disp1, Dixdc1, Dmtn, Dnajc12, Dnase2a, Dnhd1, Dpep2, Dtd1, Dusp14, Dusp16, Egln3, Eif2ak1, Elf1, Elovl3, Endou, Enho,
Enox2, Eps8l3, Ermp1, Etl4, Exoc3l4, Extl1, Fads2, Fastkd5, Fdps, Fgr, Frrs1, Fuca2, Fxyd5, Fzd6, Gabrq, Gale, Gins2, Gja1, Gldn, Gm13071, Gm13736, Gm14403, Gm18537, Gm20716, Gm6548,
Gm8113, Gpcpd1, Grk3, Gse1, Gss, Gstm7, H1f0, H1f2, Hcn2, Hlcs, Hmgcr, Hmgcs1, Hsd17b7, Idi1, Ifi27l2b, Igsf3, Il1rap, Inpp1, Inpp5j, Irak4, Kazald1, Kcnab3, Kcnb1, Klhdc10, Klhl32,
Lamtor1, Lix1, Lnx1, Lpin2, Lrp8, Lrrc41, Malsu1, Maml3, Map2k6, Map7d3, Mapk6, Mastl, Mcc, Mcm2, Mfsd1, Mien1, Mims2, Mmp12, Mocos, Morn4, Mpp7, Mppe1, Mpzl3, Msh5, mt-Co2,
mt-Nd3, Mup10, Mup11, Mvk, Myo18b, Myom3, Ncapd3, Ndst4, Nebl, Nipal3, Nsdhl, Nt5dc1, Nudt14, Nxpe4, P2rx4, Pakap, Parp12, Pcdhgc5, Pcyt1b, Pde1a, Pde9a, Pdxk, Pfkfb4, Phf24, Phxr4,
Plekhf2, Plk3, Plscr1, Polh, Polr2l, Ppfia4, Ppfibp2, Ppp3ca, Ppp3cc, Prepl, Prex1, Prkce, Prkd1, Prxl2b, Rasl10a, Rassf5, Rbks, Rhbdd2, Ripk3, Rprd2, Rps6ka2, Rsph1, Sc5d, Scaper, Scarb2,
Scd2, Scfd2, Scn1b, Scrn1, Scube1, Sdsl, Serpinb6b, Serpinb9, Spp1, Sh3yl1, Slc2a12, Slc33a2, Slc35g1, Slc37a1, Slc43a2, Slc8b1, Smyd4, Spmip11, Srxn1, Ssbp4, Stard4, Stat5a, Tesc, Tgfbr3, Tlr9,
Tmco4, Tmem202, Tmem203, Tmem258, Tmem97, Tnfrsf14, Tnfrsf23, Tnfsf13, Tns4, Trim16, Trim5, Ttc39a, Tubb2a, Tubb4b, Uqcc2, Usp50, Vmn1r65, Blm, Vwa1, Xkr8, Xpnpep1, Xrcc2, Zfp423, Zfp467, Znfx1

Down-regulated or lower (250):
Ccdc137, Ctps1, Pdlim5, Ergic1, Ptprz1, Wdr95, Tfpt, Hdac9, Mafk, Hypk, Ntf3, Stip1, Zfp36, Npr1, Col7a1, Trp53bp1, Gm5641, Gucy1b1, Crim1, Rps10, Rock1, Myo9b, Gpr27, Spats2l, Parp8,
4933427G23Rik, Dync1i2, Eef1d, Rpl23, Ext1, Grip2, Tax1bp3, Arhgef7, Amigo1, Cfl2, Rbm45, Msantd2, Nxf1, Mylk4, Pla2g4a, Impdh2, Rps19-ps3, Smyd2, Mindy3, Cct3, Saraf, Laptm4b, 1500009L16Rik, Chtf8, Lancl1,
Pqbp1, Slc22a2, Slc45a3, Rras2, Ust, Pa2g4, Mark1, Thpo, Ciart, Syf2, Hip1r, Tgfb3, Septin8, Pcgf5, Rpl35rt, Gtf2e2, Klhl3, Dusp3, Adsl, Maoa, Pus7, Gm3055, Raly, Slc27a5, Lrch1,
Hbegf, Gnb4, Dek, Rps27, Ppme1, Prr5l, Gne, 1700001K19Rik, Ptpn9, Wls, Ruvbl1, B3glct, Lsm11, Tmem38b, Ndst3, A730049H05Rik, Mboat1, Eif3h, Kif3a, 2310022B05Rik, Olfml2b, Ldlrad3, Clta, Plxdc2, Ywhah,
Ramp1, Tmem183a, Rpl5, Tmem43, Gipc2, Rbm17, Pdzd7, Plcl1, Map3k7cl, Krtcap3, Meaf6, Dzip1l, Ifitm5, Haus8, Fbxo5, Tshz3, Grk5, Thoc7, Ogn, Phf10, Mnat1, Ttc4, Sel1l3, Klhl8, Fjx1,
Tnnt1, Nexn, Gm43941, Slc1a1, Plb1, Ttc7b, Rps9, Mtdh, Hspb1, Zfp948, Sbds, Slc20a2, Rbp4, Gabra3, Btf3, Rnft1, Snx1, Fam13c, Adck5, Picalm, Map3k5, Abtb1, Sypl1, Gnai1, Niban3,
Acot9, Gm28438, Enah, Spcs3, Hdac5, Cd6, Rin2, Gask1b, Clcc1, Rpl39, Slc25a47, Itga7, Cobl, Rasa4, Pkdcc, Zc2hc1a, Ihh, Abtb2, Ift43, B4galt4, Mtrf1l, Map3k10, Klhdc3, Tekt2, Phf2,
Matcap2, Sorbs2, Bod1, Wtip, Agfg1, Raf1, Ppef1, Gm12258, Npm3, Ldb3, Hsp90aa1, Cables2, Dmwd, Cfdp1, Map6, Tox2, Banp, Paip2, Rpl8, Rcan2, Rap1gds1, Ubfd1, Scube3, Hs6st2, Pdgfd,
Bik, Dcdc2b, Pdlim1, Mertk, Rgs11, Myl12a, Cd46, Anxa3, Cryab, Fat1, Ddrgk1, Elp2, D630023F18Rik, Zfp606, Spsb1, Lmcd1, Myo1e, Selenos, Cbx1, Ica1l, Cct4, Ypel2, Ppp1r14c, BC035947, Rnd1,
Dync1li1, Cct7, Hhipl2, 1500011B03Rik, Rps6, Atg16l2, Tnc, Uba2, Gm4841, Gtf2ird2, Cnn3, Mtus2, Adamts9, Cdh17, Zbtb2, Cldnd1, Csgalnact1, Ahsa1, Sema3a, Adgrb3, Muc4, Fbxl2, Unkl, Ppp1r26, Ints3
